# MAPK

Organism: Homo sapiens
Source: PROGENy, top 500 responsive genes
Method: consensus signature learned from many pathway perturbation experiments; genes are ordered by significance

Genes that rise when the pathway is active (263):
- DUSP6: weight 16.86
- SPRED2: weight 3.50
- SPRY2: weight 9.48
- ETV5: weight 5.99
- EPHA2: weight 6.31
- PHLDA2: weight 3.86
- FOSL1: weight 9.00
- SPRY4: weight 10.11
- DUSP4: weight 7.80
- SLCO4A1: weight 4.08
- ETV4: weight 5.29
- PHLDA1 (pleckstrin homology like domain family A member 1): weight 7.05
- ETV1: weight 3.56
- SLC20A1 (solute carrier family 20 member 1): weight 6.81
- DUSP5 (dual specificity phosphatase 5): weight 7.92
- STX1A: weight 2.22
- ELK3: weight 3.00
- NT5E: weight 5.84
- PHC2: weight 2.40
- SPRED1: weight 6.21
- TCOF1: weight 2.21
- BZW1: weight 2.78
- CCND1 (cyclin D1): weight 6.26
- AREG: weight 4.93
- UBA2: weight 2.08
- TNFRSF10A: weight 5.17
- PWP2: weight 1.33
- PNP: weight 4.91
- TRIB1 (tribbles pseudokinase 1): weight 4.18
- GPR3: weight 1.63
- HMGA2 (high mobility group AT-hook 2): weight 3.73
- POLR3G: weight 2.83
- YRDC (yrdC N6-threonylcarbamoyltransferase domain containing): weight 3.63
- DCBLD2: weight 3.37
- SLC35F2: weight 2.85
- LRP8: weight 4.51
- AEN: weight 3.22
- TOP1: weight 3.63
- ENTR1 (endosome associated trafficking regulator 1): weight 1.56
- CDCA4 (cell division cycle associated 4): weight 3.01
- FERMT1: weight 2.33
- SLC4A7: weight 2.71
- GRPEL1: weight 2.67
- XRCC3: weight 1.54
- E2F3: weight 2.03
- PRNP: weight 2.60
- LDLR: weight 3.07
- MCL1: weight 3.01
- WDR3: weight 2.30
- CBFB: weight 2.34
- MCMBP: weight 1.89
- MIER2: weight 0.96
- KRR1: weight 1.46
- NUP50 (nucleoporin 50): weight 1.77
- GATAD2A: weight 1.36
- BRIX1: weight 2.87
- UBASH3B: weight 4.97
- DUSP7: weight 2.45
- RNF138: weight 2.36
- KMT5A: weight 1.74
- STK17A (serine/threonine kinase 17a): weight 2.94
- SMURF2 (SMAD specific E3 ubiquitin protein ligase 2): weight 3.03
- HMGA1 (high mobility group AT-hook 1): weight 2.87
- MPHOSPH6: weight 2.24
- PALS2 (protein associated with LIN7 2, MAGUK p55 family member): weight 2.24
- CAPN15: weight 1.46
- TEX10: weight 1.77
- TAF1A: weight 3.21
- KCTD5: weight 1.63
- MMP1 (matrix metallopeptidase 1): weight 8.52
- QSOX2: weight 2.02
- GTPBP4: weight 3.05
- SH2B3: weight 4.25
- RNF126: weight 1.77
- LIF: weight 5.92
- TSR1: weight 1.91
- RRP1: weight 1.28
- NIP7: weight 3.41
- MCFD2: weight 1.69
- SERPINB8: weight 2.13
- SLC25A32: weight 3.67
- EGR1: weight 8.15
- DDX21: weight 4.09
- CCDC86: weight 3.21
- USP36: weight 1.68
- RASSF8 (Ras association domain family member 8): weight 1.43
- PUM3: weight 2.01
- QTRT2: weight 1.55
- POLR1G: weight 2.69
- TNFRSF12A (TNF receptor superfamily member 12A): weight 5.03
- PITPNC1: weight 2.43
- EIF4E: weight 1.64
- PDSS1: weight 2.61
- NPAS2: weight 2.79
- PLK3: weight 2.30
- MRGBP: weight 1.61
- UBIAD1: weight 1.36
- TEX30: weight 2.75
- NUP153: weight 1.50
- MYEOV: weight 1.72
- BLM: weight 3.17
- SH3TC2: weight 1.54
- MAK16: weight 3.17
- SLC25A15: weight 2.46
- IER2: weight 4.29
- PVR: weight 1.67
- ODC1: weight 4.56
- POLR1E: weight 1.73
- TOMM34: weight 1.81
- RFWD3: weight 2.77
- ITGA6: weight 2.77
- LONRF3: weight 1.99
- SEH1L: weight 2.76
- TRMT6: weight 3.90
- ANO1: weight 2.10
- CRY1: weight 2.95
- NLE1: weight 1.72
- UBE2S: weight 3.71
- GART: weight 1.60
- PPAT: weight 2.13
- NOC3L: weight 2.90
- IPO7: weight 1.79
- MAGOHB: weight 1.74
- NDUFAF4: weight 2.74
- SLC45A3: weight 1.74
- WDR74: weight 1.72
- URB2: weight 2.66
- PFDN2: weight 2.73
- FIP1L1: weight 1.58
- FJX1: weight 2.93
- FOXD1: weight 1.88
- DSCC1: weight 2.17
- TGFA: weight 3.69
- PTPN12: weight 2.03
- SNRPB: weight 2.31
- CDC45: weight 3.74
- NAA15: weight 2.36
- RFC3: weight 3.47
- WDR43: weight 2.90
- CDC42EP2: weight 1.88
- IER3: weight 8.32
- ORC6: weight 3.36
- IRAK1: weight 1.74
- SLC35G2 (solute carrier family 35 member G2): weight 1.50
- MYO19: weight 1.34
- RPP25: weight 1.63
- MCM10: weight 4.42
- CRLF3: weight 1.55
- ECT2: weight 2.49
- MYC: weight 4.92
- GNL2: weight 2.33
- ZNF696: weight 1.12
- MAFF: weight 5.60
- HPCAL1: weight 2.91
- ESF1: weight 2.09
- TAGLN3: weight 1.65
- CHD1: weight 2.09
- UPP1 (uridine phosphorylase 1): weight 3.87
- STEAP1: weight 2.91
- SLC25A19: weight 3.48
- MAD2L1: weight 3.42
- BYSL: weight 2.53
- PPRC1: weight 2.84
- AMD1: weight 2.75
- NOM1: weight 3.04
- WNK4: weight 1.62
- ERRFI1: weight 9.26
- NUCLEOLIN (nucleolin multifunctional protein): weight 1.55
- POLR2D: weight 1.60
- LYAR: weight 5.17
- CEP72 (centrosomal protein 72): weight 1.53
- KBTBD2: weight 1.89
- LRATD2: weight 2.75
- CCNE1 (cyclin E1): weight 1.81
- EIF5A2: weight 1.99
- PLAUR: weight 3.78
- DHODH: weight 1.20
- ENTPD6: weight 1.12
- TFAM: weight 2.01
- CHAF1A: weight 1.97
- ARPC5L: weight 1.98
- ISG20L2: weight 1.47
- ZNF473: weight 1.50
- TRA2B: weight 1.77
- GJB3: weight 1.39
- PLEK2: weight 2.94
- MRTO4: weight 2.92
- NOLC1: weight 2.87
- NSUN2: weight 3.25
- NOL6: weight 1.82
- S100A16: weight 4.20
- SMTN: weight 1.99
- EIF2B2: weight 1.72
- FBXO45: weight 2.76
- TFB1M: weight 1.94
- TMEM185B: weight 1.71
- SOWAHC: weight 2.92
- HBEGF (heparin binding EGF like growth factor): weight 3.16
- ITPRID2: weight 1.82
- KIF23: weight 3.06
- CDK5R1: weight 1.23
- DAZAP1: weight 1.46
- ITPR3: weight 1.05
- NUP54 (nucleoporin 54): weight 0.92
- TCERG1 (transcription elongation regulator 1): weight 1.39
- NOP16: weight 2.37
- DIAPH1: weight 0.89
- GEMIN4: weight 2.08
- PPM1G: weight 1.73
- UCHL5: weight 1.67
- ZNF215: weight 1.15
- ENOPH1 (enolase-phosphatase 1): weight 1.35
- RAD18: weight 2.54
- AXIN1: weight 1.27
- UTP18: weight 1.51
- UBE3C: weight 0.88
- DNAJC2: weight 1.34
- WWTR1: weight 2.18
- HES1: weight 2.56
- PRMT3 (protein arginine methyltransferase 3): weight 2.43
- PNO1: weight 2.17
- ATAD2: weight 3.23
- HAUS6: weight 2.58
- HEATR1: weight 1.53
- HSPA14: weight 1.79
- PSMC3IP: weight 2.17
- SMAGP: weight 2.48
- PUS1 (pseudouridine synthase 1): weight 2.10
- STK10: weight 1.69
- HJURP: weight 3.22
- EGR3: weight 5.71
- KCNN4: weight 3.06
- TXLNG: weight 1.88
- PXN: weight 1.92
- CHSY1: weight 2.90
- ERCC6L (ERCC excision repair 6 like DNA helicase): weight 2.41
- HAS3: weight 2.14
- WDR12 (WD repeat domain 12): weight 1.74
- TLR4: weight 2.54
- SURF2: weight 1.40
- HNRNPAB: weight 3.41
- NTSR1 (neurotensin receptor 1): weight 1.40
- TOMM40: weight 2.04
- ARHGEF2 (Rho/Rac guanine nucleotide exchange factor 2): weight 1.80
- IFRD2 (interferon related developmental regulator 2): weight 2.48
- MLX: weight 0.94
- PAK1IP1: weight 2.99
- SNRPD1: weight 2.30
- SYNCRIP: weight 1.56
- DCAF13: weight 1.23
- RRP1B (ribosomal RNA processing 1B): weight 1.61
- TIPIN: weight 3.22
- TRIP13: weight 3.64
- CDC25A: weight 2.88
- RRM2: weight 5.14
- RIF1: weight 1.25
- KPNA4: weight 1.31
- RBM15: weight 1.03
- POLR3D (RNA polymerase III subunit D): weight 1.60
- NOP14 (NOP14 nucleolar protein): weight 1.72
- ACOT7: weight 2.22
- RAN: weight 2.11
- RRP7A: weight 1.64

Genes that fall when the pathway is active (237):
- TMEM59: weight -2.26
- C11orf71: weight -2.37
- GABARAP (GABA type A receptor-associated protein): weight -2.96
- ECH1: weight -2.29
- SH3BGRL: weight -2.72
- PBLD: weight -1.98
- NNT: weight -1.82
- STX8: weight -1.11
- SCPEP1: weight -1.93
- BDH2: weight -2.50
- ASB8: weight -1.69
- PIK3C2B: weight -2.75
- DAZAP2: weight -1.41
- TRIM52: weight -2.20
- TNS3: weight -2.73
- TMUB2: weight -1.67
- ARHGEF17: weight -1.40
- MAN2B2: weight -1.92
- PRCP: weight -1.28
- SIRT2: weight -1.32
- RAB26: weight -3.44
- FAM149B1 (family with sequence similarity 149 member B1): weight -1.34
- SIDT2: weight -2.75
- LAMB2 (laminin subunit beta 2): weight -2.39
- ZBTB3: weight -1.57
- ZSCAN31: weight -3.33
- RAB5B: weight -2.08
- MCCC1: weight -1.92
- SRP14: weight -1.59
- SPG11: weight -1.34
- FMO5: weight -1.50
- MGST3: weight -1.45
- NHSL3: weight -2.30
- PBX1: weight -3.00
- DNASE2: weight -1.82
- TMT1A: weight -2.49
- RRAGC: weight -1.53
- TOM1: weight -1.78
- KANSL1L: weight -1.52
- SELENOP: weight -3.16
- MSRB2: weight -1.76
- ANXA4: weight -3.31
- DGLUCY: weight -1.58
- SYNPO: weight -2.04
- VPS13C: weight -1.47
- VPS39: weight -1.67
- BSDC1: weight -1.21
- NMRK1 (nicotinamide riboside kinase 1): weight -1.84
- ACOT8: weight -1.09
- DCTN3: weight -1.59
- CAT: weight -1.93
- ARMCX3: weight -2.23
- HADHB: weight -1.82
- ARMCX6: weight -0.97
- SGSM3 (small G protein signaling modulator 3): weight -1.00
- SSBP2: weight -2.28
- DBP: weight -1.90
- PLPP1: weight -2.92
- H2AC6: weight -5.58
- ITFG1: weight -1.31
- RABGAP1: weight -1.17
- ATP6AP1: weight -1.76
- CTSD: weight -2.50
- EPS8L2 (EPS8 signaling adaptor L2): weight -1.48
- PSAP: weight -2.63
- TRADD: weight -1.16
- GSTK1: weight -2.59
- CTSA: weight -2.57
- GALT: weight -1.35
- SELENBP1: weight -3.20
- CSAD: weight -1.27
- CHD3 (chromodomain helicase DNA binding protein 3): weight -1.52
- SSH3: weight -1.33
- BBS9: weight -1.12
- DYNC2LI1: weight -1.36
- TOX4: weight -0.89
- GPX4: weight -2.06
- H2BC21 (H2B clustered histone 21): weight -3.99
- KIF13A: weight -1.49
- PIK3IP1: weight -2.12
- B3GALT4: weight -1.26
- ZNF350: weight -1.20
- TMEM219: weight -1.83
- RWDD2A (RWD domain containing 2A): weight -1.51
- FASTK: weight -0.87
- CRYZL1: weight -1.28
- LAMP2 (lysosome associated membrane protein 2): weight -2.07
- ABHD4: weight -2.36
- SLC16A4: weight -3.32
- CLU: weight -2.17
- IFT81: weight -1.58
- BBS1: weight -1.31
- PBXIP1: weight -2.28
- KIAA0319L: weight -1.48
- MAGED1: weight -2.58
- TSPAN31: weight -2.02
- C1RL: weight -2.19
- MID1: weight -1.94
- DECR1: weight -2.11
- HIGD2A: weight -1.43
- THBS3: weight -2.35
- AAMDC: weight -1.19
- CD24: weight -4.17
- MTUS1: weight -2.13
- COX7C: weight -1.11
- MEIS1: weight -1.79
- OS9: weight -1.65
- TP53INP1: weight -3.80
- MAGED2: weight -1.93
- TBC1D17: weight -1.54
- RETREG2: weight -1.72
- LGALS3: weight -2.43
- VPS8: weight -1.15
- PRDX5: weight -2.29
- ZNF226: weight -1.19
- GRN: weight -2.96
- CDK19: weight -1.70
- RNF170: weight -1.41
- ECHDC2: weight -1.38
- ALDH3B1: weight -1.99
- VAMP8: weight -2.47
- ZNF608: weight -3.31
- PDK2: weight -1.76
- ING4 (inhibitor of growth family member 4): weight -2.22
- GSTA4: weight -2.23
- ASAH1: weight -1.52
- ZBTB20: weight -1.96
- HSD17B4: weight -1.20
- SEZ6L2: weight -1.25
- ARL6IP5: weight -2.33
- MATN2: weight -3.42
- CARF: weight -1.53
- NDUFA2: weight -1.07
- ADD3: weight -3.22
- MINDY1: weight -1.69
- GOLGB1: weight -1.67
- VPS35L: weight -0.88
- SYF2: weight -1.19
- ACBD4: weight -1.14
- ACSF2: weight -2.17
- ZNF345 (zinc finger protein 345): weight -1.18
- SIRT3: weight -0.86
- C14orf93: weight -1.55
- PPIC: weight -1.81
- PGAP3: weight -1.27
- RABAC1: weight -2.09
- ITM2B: weight -2.01
- RNF146 (ring finger protein 146): weight -1.89
- PPCS (phosphopantothenoylcysteine synthetase): weight -1.48
- MLLT3: weight -1.78
- AUH (AU RNA binding methylglutaconyl-CoA hydratase): weight -2.11
- CDKL3: weight -0.82
- PDLIM1: weight -3.24
- ALDH6A1: weight -2.33
- FGGY: weight -1.04
- PABPN1: weight -1.94
- CCDC92: weight -2.12
- MMUT: weight -1.53
- MPPE1: weight -1.41
- VPS41 (VPS41 subunit of HOPS complex): weight -1.77
- IL10RB: weight -2.10
- YPEL5: weight -3.60
- OSBPL9: weight -1.85
- GOLPH3L: weight -2.23
- ZNF362 (zinc finger protein 362): weight -1.04
- CLN3: weight -1.45
- RABGAP1L: weight -1.17
- MRTFB: weight -1.04
- TBC1D8B: weight -1.46
- LYRM9: weight -1.38
- ATG14: weight -2.31
- ALDH2: weight -1.82
- SLC44A2: weight -2.88
- TMEM260: weight -1.72
- USP48: weight -0.94
- SLC22A5: weight -1.34
- CHMP2A: weight -1.86
- PHYH: weight -2.10
- PLAAT3: weight -1.81
- SLC25A29: weight -1.59
- ZNF224: weight -1.17
- MYL6: weight -1.38
- VAV3: weight -2.56
- PAPSS1: weight -1.55
- ERMAP (erythroblast membrane associated protein (Scianna blood group)): weight -1.63
- PRMT2: weight -0.98
- LITAF: weight -1.70
- AKR1C3: weight -4.08
- GSDMB: weight -1.25
- RUFY1: weight -0.78
- KLC4: weight -1.30
- ERGIC3: weight -0.69
- EAPP: weight -1.89
- PHKB: weight -1.35
- TCF25: weight -0.99
- OSBPL1A: weight -1.38
- NEU1: weight -2.11
- DNAJB2: weight -2.10
- GPNMB: weight -4.64
- NME3: weight -1.74
- ZNF436: weight -2.71
- CITED2: weight -3.53
- SH2B1: weight -0.86
- ATRAID (all-trans retinoic acid induced differentiation factor): weight -1.34
- ETFDH: weight -1.36
- ADD1: weight -0.90
- PPFIBP2: weight -1.32
- FBXO2 (F-box protein 2): weight -1.17
- ZSWIM8: weight -0.89
- STX7: weight -1.42
- PFDN5: weight -1.46
- LZTS2: weight -1.84
- PEPD: weight -1.46
- IDH1: weight -2.48
- ANKRD13C-DT: weight -1.54
- PIGT: weight -0.79
- NCOA2: weight -1.35
- KIZ: weight -1.64
- H2BC5: weight -3.63
- DCAF5: weight -1.25
- TLR3: weight -2.76
- SAT2: weight -2.56
- HEXA: weight -0.88
- LAMP1: weight -1.23
- PLD3: weight -1.72
- ANKMY2: weight -1.75
- KLHDC8B: weight -2.69
- SOX4: weight -2.37
- TRIM2: weight -1.62
- OPTN: weight -2.91
- CLIC3 (CLIC family member 3): weight -4.50
- HECTD4: weight -0.84
- MRPS14: weight -1.22
- PCYOX1: weight -2.47
- MR1: weight -2.05
- ACADSB: weight -1.64
- DMXL1: weight -1.77
